Organism: Homo sapiens
Source: Enrichr library LINCS L1000 Chem Pert
Set type: genes differentially expressed after treatment with a drug or compound
Resource: https://clue.io/

Up-regulated or higher (126):
FLJ42627, CHMP4A, FOXC2, ERAP1, NR3C1, FAIM, ENDOU, TCERG1, PAX4, EIF1AX, CASP6, NABP1, HEMK1, COPS8, NRG1, CD163, CDKN2D, ARPC2, ASMTL, CORIN, CCDC7, ITGB1, UBE2C, ITGA4, CPA1,
WWC2, ADCYAP1, ITIH4, GAPVD1, NFYA, ASB4, NSMAF, ENPP1, CPA2, GNL3L, HUNK, XPNPEP1, NPM1, IMPG1, ATP6V0A1, AKT1, GHR, HUS1, HLA-DRA, KLHL26, CST6, ABCA6, ABCA5, PID1, CDC40,
NOX4, CYP39A1, PPP6R1, KLHL21, ALMS1, PTPRC, TENT4A, UBQLN2, CHMP6, SYK, DENND5B, DPM2, KIF5C, GYS1, DDB1, CFH, PRNP, FOXRED2, DTNA, PLCE1, WASHC3, KRT31, JPT2, GMFB, ZNF273,
CEP85, APMAP, CAPG, IPO4, NR1H2, ITGBL1, ISL1, CWH43, PRKCI, PPIL2, HNF4G, LMO4, COX7C, AKR1B1, ZNF589, ITPR1, FERMT2, EPAS1, ECPAS, ARHGAP22, PSMB8, GOLGA2, ZC3H7B, ASIC2, IGF1R,
KIAA0319L, DNAJB2, HCG4B, HAVCR1, CARMIL1, DICER1, DCAF11, GPER1, SERPINA6, NKAPD1, TCP11L1, ITGA8, APEH, COPS7B, TLE6, INTS9, PKIG, GDF10, APOC1, NOS3, CDC14B, DDB2, GPR22, MAP4, EFCAB11,
ARHGAP19

Down-regulated or lower (117):
- BBS10 (Bardet-Biedl syndrome 10)
- GNAO1 (G protein subunit alpha o1)
- AKAP13 (A-kinase anchoring protein 13)
- ZNF787 (zinc finger protein 787)
- SOX11 (SRY-box transcription factor 11)
- RECK (reversion inducing cysteine rich protein with kazal motifs)
- CHRNG (cholinergic receptor nicotinic gamma subunit)
- APOD (apolipoprotein D)
- ZNF783 (zinc finger protein 783)
- BHLHE40 (basic helix-loop-helix family member e40)
- ANKRD12 (ankyrin repeat domain 12)
- KCND2 (potassium voltage-gated channel subfamily D member 2)
- NR2C2 (nuclear receptor subfamily 2 group C member 2)
- STAT5B (signal transducer and activator of transcription 5B)
- HIF1A (hypoxia inducible factor 1 subunit alpha)
- ICAM3 (intercellular adhesion molecule 3)
- CD58 (CD58 molecule)
- BAD (BCL2 associated agonist of cell death)
- NTRK2 (neurotrophic receptor tyrosine kinase 2)
- HNRNPL (heterogeneous nuclear ribonucleoprotein L)
- PRKACA (protein kinase cAMP-activated catalytic subunit alpha)
- REEP4 (receptor accessory protein 4)
- CPNE6 (copine 6)
- RAB27A (RAB27A, member RAS oncogene family)
- HESX1 (HESX homeobox 1)
- ENTPD7 (ectonucleoside triphosphate diphosphohydrolase 7)
- EVA1B (eva-1 homolog B)
- BLOC1S1 (biogenesis of lysosomal organelles complex 1 subunit 1)
- ZDHHC6 (zDHHC palmitoyltransferase 6)
- NFIL3 (nuclear factor, interleukin 3 regulated)
- HPCAL4 (hippocalcin like 4)
- BABAM2 (BRISC and BRCA1 A complex member 2)
- BTF3 (basic transcription factor 3)
- CD81 (CD81 molecule)
- BLMH (bleomycin hydrolase)
- BAMBI (BMP and activin membrane bound inhibitor)
- DICER1 (dicer 1, ribonuclease III)
- HACD3 (3-hydroxyacyl-CoA dehydratase 3)
- ZSCAN12 (zinc finger and SCAN domain containing 12)
- WNT6 (Wnt family member 6)
- AKTIP (AKT interacting protein)
- CCNA1 (cyclin A1)
- ATXN2 (ataxin 2)
- ADGRB3 (adhesion G protein-coupled receptor B3)
- RASA1 (RAS p21 protein activator 1)
- NCK2 (NCK adaptor protein 2)
- EEF1D (eukaryotic translation elongation factor 1 delta)
- PIGB (phosphatidylinositol glycan anchor biosynthesis class B)
- NGRN (neugrin, neurite outgrowth associated)
- DIAPH1 (diaphanous related formin 1)
- ZNHIT3 (zinc finger HIT-type containing 3)
- RREB1 (ras responsive element binding protein 1)
- FN1 (fibronectin 1)
- CHRNA4 (cholinergic receptor nicotinic alpha 4 subunit)
- DENR (density regulated re-initiation and release factor)
- ASB1 (ankyrin repeat and SOCS box containing 1)
- BFAR (bifunctional apoptosis regulator)
- GPR137B (G protein-coupled receptor 137B)
- ACADL (acyl-CoA dehydrogenase long chain)
- DBT (dihydrolipoamide branched chain transacylase E2)
- TIMM17B (translocase of inner mitochondrial membrane 17B)
- TMEM267 (transmembrane protein 267)
- ZNHIT2 (zinc finger HIT-type containing 2)
- RPA1 (replication protein A1)
- LSR (lipolysis stimulated lipoprotein receptor)
- FYN (FYN proto-oncogene, Src family tyrosine kinase)
- AKAP9 (A-kinase anchoring protein 9)
- CALM3 (calmodulin 3)
- CLN3 (CLN3 lysosomal/endosomal transmembrane protein, battenin)
- CAPRIN2 (caprin family member 2)
- ATP9A (ATPase phospholipid transporting 9A)
- CHL1 (cell adhesion molecule L1 like)
- GAB2 (GRB2 associated binding protein 2)
- ZNF79 (zinc finger protein 79)
- EP300 (EP300 lysine acetyltransferase)
- ALDH18A1 (aldehyde dehydrogenase 18 family member A1)
- NRIP1 (nuclear receptor interacting protein 1)
- CASP3 (caspase 3)
- DHRS7 (dehydrogenase/reductase 7)
- CD33 (CD33 molecule)
- EIF1 (eukaryotic translation initiation factor 1)
- CDC73 (cell division cycle 73)
- WIPI1 (WD repeat domain, phosphoinositide interacting 1)
- FBRS (fibrosin)
- NFIB (nuclear factor I B)
- ALDH1A3 (aldehyde dehydrogenase 1 family member A3)
- IL6 (interleukin 6)
- NPEPL1 (aminopeptidase like 1)
- NR2E3 (nuclear receptor subfamily 2 group E member 3)
- DLEC1 (DLEC1 cilia and flagella associated protein)
- CDSN (corneodesmosin)
- EHMT1 (euchromatic histone lysine methyltransferase 1)
- DEGS1 (delta 4-desaturase, sphingolipid 1)
- BCL6 (BCL6 transcription repressor)
- MYL9 (myosin light chain 9)
- CDK13 (cyclin dependent kinase 13)
- CAPN1 (calpain 1)
- ZMYM2 (zinc finger MYM-type containing 2)
- CD7 (CD7 molecule)
- CSTF1 (cleavage stimulation factor subunit 1)
- REX1BD (required for excision 1-B domain containing)
- ALDOA (aldolase, fructose-bisphosphate A)
- KDSR (3-ketodihydrosphingosine reductase)
- APOC4 (apolipoprotein C4)
- TMEM242 (transmembrane protein 242)
- STK25 (serine/threonine kinase 25)
- ZNHIT6 (zinc finger HIT-type containing 6)
- CASKIN2 (CASK interacting protein 2)
- HINT1 (histidine triad nucleotide binding protein 1)
- CCNL2 (cyclin L2)
- C2CD2 (C2 calcium dependent domain containing 2)
- GAD2 (glutamate decarboxylase 2)
- APRT (adenine phosphoribosyltransferase)
- ASAH1 (N-acylsphingosine amidohydrolase 1)
- BRCA2 (BRCA2 DNA repair associated)
- IHH (Indian hedgehog signaling molecule)
- CCL5 (C-C motif chemokine ligand 5)

Gene list: CPC012 ASC 24H-BRD-K61717269-10.0
